Set: PDPK1 knockdown 96h A549
Species: Homo sapiens
Database: Enrichr library L1000 Kinase and GPCR Perturbations
Set type: genes differentially expressed after knockdown, knockout, mutation or overexpression of the named gene
Resource: https://clue.io/

Up-regulated or higher (300):
WSCD2, CASP4, METTL5, LATS1, APBA2, PVT1, CNTN5, TMEM8B, RREB1, AVPR1A, RMDN3, CBLC, ERVMER34-1, GPR12, VPS28, DNAJC28, THAP9, SLC4A5, NOL7, GJB4, SIX6, KIAA0319, CACNA1G, ZIM2, HTR3B,
BTNL2, PDE6H, EXOC6B, TAS2R16, FAM135A, TAF13, CAPN11, PCDH11X, A4GNT, KCNK10, USP53, CSNK1E, KIF25-AS1, CASP10, RAPGEF3, TACR3, CDADC1, RARS2, HCN2, ADRA1B, SRP14, DAO, SYT12, KCNA1, FGFR2,
SLITRK2, ZNF44, PLLP, IFT54, LINC01587, ZNF778, NF1, ST8SIA3, VEGFB, PHIP, SRD5A3, RPAP2, IQCH, IFNA14, WNT6, MC3R, ZNF268, HCRTR1, MAN1A2, ACOX3, SPAM1, ACKR4, ZNF355P, CHRNA4, PCDH11Y,
OR12D3, ZSCAN26, PCDHB8, NEUROG3, RBP4, KCNMB2, RGS6, GRM4, EZH1, SENP5, ZBTB33, RPUSD2, HOXA1, ZNF674, CDK16, OR2F2, ANO2, PPBPP2, CHRNB4, MTMR7, AKAP3, GRM5, SNTG2, PDE12, ADAM29,
ANKRD40CL, WDR45B, ADGRL2, IFNA5, SLC25A30, FFAR3, PCSK2, MBTPS1, NECAP1, ZXDB, MAPK8IP3, GRIN2A, PDE6C, OR7A10, TTC22, ARMH3, INVS, ZNF571, GPR162, SURF1, RCVRN, CAMK1G, ASMTL-AS1, ANKRD36BP2, HOXA3,
GHSR, BPESC1, FGFR1, ADCY10, SOX18, OGFOD3, KLF3, SLC6A5, SOHLH2, CTBP2, H4C6, DLGAP1, GKN1, OR1E1, DUX4L8, INHBC, GAD2, MEOX2, PRR14L, PPP2R5A, NRAP, LOC100131532, PACC1, SPINT3, PPP2CB,
KIR3DL1, GEMIN8, FBXL7, ERC2-IT1, SPATA31F2P, PRKG2, ADAM30, CACNA1E, TDRKH, SLC38A7, ADAP2, NHLH2, RPS6KA6, GP5, IFNA7, SIX3, CHRM2, KLHL28, FBXW10B, AANAT, GRID2, CRTAC1, PARP8, RUNX1T1, CAMK2A,
CAT, RIMS1, PCDHGA11, ADARB2, GUCY1A2, CRYBA4, APOL5, ZNF695, ZNF137P, CFAP68, IMPG1, CPLANE1, KHDRBS2, MLNR, NDUFA8, CLSPN, BTG2, PDE3B, OPRPN, UPK2, TLL1, FAM90A1, LY6G6E, MPIG6B, MACF1,
NPHP1, MAGEB1, SAMD4B, ITGA3, ZNF471, BRSK2, MGAT3, ZEB2, KIAA1654, OR10H3, TNP2, NLRP3, JUND, TBR1, LOC100508797, HCG4B, DCUN1D2, KRT83, VPS72, KCNK13, TRMT44, PCDHGB5, ENTPD3, SCYL2, MGC13053,
HTR4, MICAL1, ADAM7, FAM224A, MSTN, EPB41L4A, RBPJL, RBMXL2, NMBR, OR10J1, TRAPPC13, SYCE1L, ADGB, DTNA, ZNF780B, MASP1, CTSZ, ARHGAP6, RHBDL1, TAS2R13, ZNF749, NAG18, CDH9, ADAM18, ZNF460,
C1QL1, IAPP, CREB1, MAGEB4, GAB1, SNX13, CAAP1, CEP41, PITPNM3, TRPC6, TAF9B, ADRA1D, NMUR1, GPR21, KCNB2, ZCCHC14, ZNF132, PBOV1, SCIN, GRIN2C, CYP3A43, H2BC13, DDX4, SLC4A10, GJA5,
GOLGA6A, RAB9BP1, RBM15B, MMP27, LRTM1, EFR3B, ATP8B3, TEX12, LGI1, SNAPC4, LOC100287387, IMP4, NOX3, ZNF225, ZNF235, HPSE, VENTXP1, RAB33B, CLCA3P, PREX2, CYP2A7P1, IL17A, APC2, MEP1A, ZNF81

Down-regulated or lower (300):
AAGAB, ABCC2, ACADS, AIMP2, ALKBH4, AMELY, ANAPC5, ANKFY1, ANKLE2, ANKRD10, AP4S1, APBB1, ARAP1, ARFRP1, ARHGAP17, ARL1, ARMCX5, ART1, ATAD3A, ATF2, ATP5MF, B4GALT4, BABAM2, BBS4, BCL7B,
BLOC1S1, BORCS6, BRF1, BRIP1, BUB1, C12orf43, C1D, C1orf174, C1orf35, CANX, CCDC106, CCDC22, CCDC51, CCNB1, CDC25A, CDC25C, CDC27, CDK13, CDKL5, CEACAM3, CEMP1, CENPA, CENPF, CENPN, CEP192,
CERS6, CFL1, CHMP6, CHRNA6, CHST10, CLTA, CLTB, CLUHP3, CMPK1, CMTR1, COA7, COPS3, COQ3, COTL1, CRYBB2, CRYM, CUL2, CYREN, DAG1, DCK, DDI2, DEGS1, DIAPH3, DKFZP434A062, DMAC2L,
DNA2, DTL, DTX2P1-UPK3BP1-PMS2P11, DUT, DYRK1A, ECHS1, EEF1A1, EEF1D, EFCAB11, EIF4G3, ELF2, ELP3, ENOPH1, ETV4, EYA3, EZH2, F5, FAAP100, FAM66D, FBXO24, FCN2, FIS1, FOXO3, GGT5, GINS2,
GLRX5, GMEB1, GMFB, GNAI2, GP2, GPI, GPN1, GTF2H4, GTSE1, H2AP, H2AX, HAUS5, HIPK1, HIRIP3, HMMR, HNF1A, HP1BP3, IGKC, IKZF4, IL17RC, IL24, ISCA1, ITGA2B, ITPR3, IVNS1ABP,
JRK, KCNA4, KCTD2, KDM3A, KIF15, KIF18B, KIF1C, KIF2A, KLHDC10, KNTC1, KRT38, LFNG, LIME1, LIMK1, LMAN2, LOC100129648, LOC100506571, LRCH4, LRRC31, LSM3, LYN, MAP2K2, MAP3K10, MAPKAP1, MAT2A,
MBOAT7, MCUR1, MEST, MGLL, MIA, MKI67, MLXIPL, MNX1, MPRIP, MS4A1, MTA2, MYH6, NADK, NAGLU, NDUFB1, NEK4, NF2, NISCH, NOC4L, NOL9, NOX5, NUDT1, NUDT7, NUP107, NUP205,
NUP210, OGFOD2, OPRD1, OPRL1, OSGEPL1, PACS2, PADI3, PCBP2, PDIA6, PFN1, PGAP2, PGK2, PHF10, PHOX2A, PIGO, PIK3CG, PIMREG, PLIN2, PLK4, POLA2, POLG2, POLR2C, POU6F1, PPIH, PRDM5,
PRKAR2A, PSME2, PTDSS2, PUF60, PWP1, PYCR1, QRICH1, R3HCC1, RAD51, RBBP4, RBBP5, RBM42, RCC1, RFC3, RFK, RNASEH2A, RNF8, RPL15, RPL22, RPL23A, RPL41, RPLP1, RPN1, RPP30, RPS10,
RPS18, RPS19, RPS23, RPS29, RPSA, SART3, SASH1, SCAMP2, SCAMP3, SCNN1G, SDHB, SEL1L, SETD1A, SH3BP1, SIRPB1, SLC35B1, SMARCD1, SMC4, SMS, SMYD5, SNRPG, SPAG5, SPCS1, SRRT, SRSF2,
SS18L2, STUB1, SULT2B1, SUMO3, SUZ12, SYNGR1, SZRD1, TAF5, TAOK2, TATDN2, TBC1D10B, TCERG1, TCP1, TGFBR3, THAP3, TIA1, TIMELESS, TIMM9, TLE1, TLE6, TMEM214, TMPO, TOLLIP, TOP3A, TOR1AIP1,
TP53TG5, TP63, TRIB3, TSC22D2, TSPAN3, TTLL4, TUBA4A, TUBB, TUBB6, UBR7, UGDH, UNC5B, UPF1, USP22, UTP11, UTP18, UXT, VDAC1, VGF, VPS39, WDR62, ZBTB11, ZCCHC2, ZNF146, ZNF613
